GSE185519 3 V 7 GILTERITINIB HUMAN
Homo sapiens, Enrichr library RummaGEO DrugPerturbations 2025

Study: GSE185519
Set type: genes differentially expressed after treatment with a drug or compound
Resource: https://rummageo.com/

Up-regulated or higher (555):
ABHD17C APOBEC3B CCL27 CLYBL GIPR ST8SIA6 VEGFB JAML TCEAL8 ZNF628 VDAC3 PLCB2 ASCL2 TOX2 LPCAT1 DTX4 IBA57 COL1A1 JUP HECA PRR23A EMID1 RAB4A CPEB1 JCAD
ZNG1F TMPRSS4 VAMP3 FAM204A MED10 KCNQ1 KIT FBXO17 FAHD2B FRMPD1 SNAP25 MVP HOXA4 CDHR1 NOTUM TGM5 RAMP1 CCDC127 AHRR CTRL HLA-DRB1 PAQR7 MICOS10-NBL1 IL2RG TNIP1
SDK2 ITGAL HEPACAM LHFPL3 TSPAN17 KRT18 LRRC27 PMEPA1 PFKFB2 DIRAS1 SSX1 MMP2 ERAP2 GHDC CES1 LPAR6 METTL9 HRC PITPNC1 NAT8 AP1S3 SOCS2 VSIR SERPINB6 BARX2
ATG9B CTSW TLE6 LILRA2 ARMH1 APOC2 CTXND1 AIFM2 CT45A7 HMX3 HLA-DQB2 ELOVL6 GPC3 NCBP2AS2 IER3IP1 BMP4 ADI1 FBXO4 CENPU LMO4 RAD50 CFAP77 HSD17B8 AXIN1 ANXA6
MOGAT3 EIF3L ALDH3A1 DMTN LILRB1 UBE2L6 RMP24 DDX28 UBE2I RTL8C DCANP1 OCIAD2 PRUNE2 CTSH ADAMTS16 EBF3 TRAP1 HOXA5 IGSF1 LCN9 ZNF585B OR6C6 ZNF485 ARFGAP2 SIPA1
TNFRSF14 ZNF559 COQ8A TMPRSS9 BEX2 LRRC14B ACP3 LRRC26 GUCY2C CALM3 IL32 MPEG1 ARL4C DHTKD1 SMIM10 NSA2 GZMB F8A3 AKR7L YOD1 IFT25 ZDHHC21 TTC1 LINGO1 STOX2
TMEM14C RHOBTB3 CDRT15L2 OXT ACOX3 IL27 HSBP1L1 ASB14 NHLRC4 SETMAR MRPL16 DZIP1 KCNMA1 PCDHA6 UBC PRPH2 FZD9 ZNF296 EPS8L2 DYNLT3 MRPS27 SLITRK6 GALNT14 NFATC1 LTK
IL11RA ASPNAT CLCN1 NECAP2 HDAC3 UBA7 GALM DRC4 TMEM106C MICAL1 VPS37D HLA-DMA SIAE C5AR2 ISYNA1 FAM221A PARL TTC38 SLC2A4RG PECR GSTA4 PLB1 IL12RB2 REPS2 PLPP7
SORBS3 HOXA11 DHFR QARS1 PSPC1 CCL25 NHERF2 LPAR2 KLF2 YPEL3 IGFBP4 OR11A1 INPP5J MYBPHL GDPD3 MPO ASIC3 DBN1 NTNG2 HMGN2 PLAC8 GDF5 TMEM235 SAR1A EIF2S3
MGLL CLPTM1L GPR183 STAT5A PTPRN2 CXXC5 DHODH COL9A2 CNN2 LANCL2 NFKBIA ECHDC2 TP73 HPD RUBCNL PPIF STING1 SEPHS2 DEMA1 PLPP4 MRFAP1 GTF2IRD2B KLHL13 CACNA1H CROCC
COMMD3 TMT1A CUTC CCDC92 EFNA5 GGTLC3 BRIX1 PTPN14 SLC9A7 SLC6A13 ATP5F1A MRPS30 LAMC1 TENT5C SLC27A2 CIRBP FCER1G MED12L DMRT2 MS4A6A ARMCX6 ROPN1L FES TMEM14B PINLYP
ZNF329 H2AC6 MRPL33 ATL3 CBX7 MYO6 EXOC3 ARHGAP22 SPATA20 PKN3 LTC4S DST P3H4 GIMAP1 CCDC125 CDK14 SPINK2 MREG ADAM28 DOK3 KDF1 ICOSLG HOXA9 PDCD6 PALM
NKD2 H4C15 LIMD2 NEIL1 PPP1R3G SMIM19 PDZD2 EXO5 HOXA7 CILP SLC26A7 ARHGAP9 PNPLA7 CST3 NEFH IL3RA ST8SIA5 MAP4K1 LINGO3 PTGIR CCR7 PAQR9 TLR9 SHB PGAP3
HPRT1 C3orf62 EPHB3 MS4A4E KYNU LPAR5 CYP2W1 H3-3B TLE5 DYNC1I2 NCALD CPM NFIX CERS1 E2F2 CD300LB CD163L1 ALDH4A1 CENPH PLAAT3 DUSP15 SYT16 ABHD14B TRIM60 BRD9
LY6G5B RSPH4A TFR2 PSMB9 ANXA2R SLC22A3 NPM1 B3GNT7 MOCS2 SGPP2 CSF3R CXCR4 CCDC169-SOHLH2 IGLL5 HEYL SDHA SULT1C4 PYCR3 PGAP4 F8A2 NINL XKR8 MSLN COL8A2 AGMAT
DLL3 LILRB2 P2RY6 ADA ZCWPW1 OFD1 SMYD3 ECM1 DBNL H1-7 TNFRSF1B EIF3E MT1H HOXA3 ALDH2 DNAJC21 PDK2 TEAD2 ELP2 OR2B2 CTSK DPEP2 INF2 SPIN3 STMN3
ZNF718 HLA-E LPIN3 IFNLR1 QDPR GPR65 HDIP1 ANKRD55 QPRT OR1A1 AS3MT CCDC88B TCF15 PCDHB1 BEND6 PFDN1 MYO15A ZNF530 ITPK1 AGK GGT1 SPIB SLC26A8 RORA SH3TC1
TMEM53 NUDCD2 CCL23 CPNE7 CD7 AKR7A3 ITIH4 AMZ1 PSTPIP2 HLA-DMB ZNF16 F8A1 EVL FBXO16 RIN3 TAGLN SLC46A1 ECHDC3 HPDL TMEM9 SLC12A7 CSRP3 GLRX BTN3A3 TMEM176B
KIAA0930 TGIF2 CFAP73 OSER1 LTB CCT5 HLA-DRB3 FA2H HLA-B SPINT1 EPHX2 ZNF622 STYK1 APOBEC3G HS6ST1 ZNF556 WDR70 OR2J2 UBXN8 CTDP1 PRAMEF1 FGD3 RPL37 RTP4 GAGE1
KCNG1 MAGEF1 GPSM1 BMP10 MIER2 FUCA1 TOMM22 COTL1 ZMAT2 SKP1 MOGAT1 RNF103-CHMP3 TSPAN32 C2CD2 HOXA10 SORCS2 ACADS METTL21A CCDC17 SMIM1 CAMKK1 NCF1 CYB5R2 DMAP1 MRPL36
MYO1G LRRC75B CYTH4 NR1D1 SLC50A1 HLA-F PTPRN CARMIL2 ZNF585A ZNF114 PLD4 C1QTNF12 FCHSD1 SLU7 TTLL3 SUB1 MXD4 LRG1 FBXL8 RCN1 MELTF TYRO3 TNFRSF8 FYB1 ADAMTS10
RSPH6A DDX41 BARX1 HCK IL12RB1 NSMCE4A RAMP2 HMX2 CRIPT LRRC20 ZNF121 PRXL2C CD74 BCKDHA SEPTIN6 JAG2 APH1A RNASE6 AOC1 PDLIM1 COQ7 TRIM7 FIBCD1 HLA-DRA HESX1
METAP1D SLC25A4 SKOR1 CARHSP1 SLC22A16

Down-regulated or lower (935):
TNFAIP3, LRRC1, SRF, SMAD1, PKDCC, IQSEC3, FGL1, IL7R, SLC7A7, SLC17A5, NCOA7, CECR2, JUN, PIP4P2, ZNF160, KCTD13, BIVM, IFIT1, CABLES1, AJUBA, CCNA1, IFIT3, KLC3, POMGNT2, TIAM1,
GATA2, VAT1, ORM2, CAMSAP2, SPRY4, SERPINA1, FXR2, CLEC5A, SLC28A3, P3H3, TNRC6C, AGBL1, DDR1, GPR84, WSB2, VWF, MTHFD2, FCGRT, CISH, WNT7B, TRAF1, RAB37, CHFR, ANXA1, CBARP,
FYN, IL23A, ARHGEF10L, CRAT, PRDM8, DCBLD2, QPCT, SIRPA, SPIN4, TLR2, IER3, CA13, PCK2, BCAT1, SLC31A2, NR1I2, TUB, RTL9, PYGO2, IGSF9B, OAS2, C3orf49, CEACAM4, CABLES2, ADM2,
ITGB2, CCSER2, TMEM158, ITGA7, SLC35A5, MYH15, SLCO4A1, ICA1, DEDD, RDH11, DPYS, GPC1, TUBE1, RSAD2, INSIG2, ALAS1, INHBE, MYBL1, YBX3, ANKEF1, RAD52, MID1IP1, NIPAL1, TAGAP, DUSP14,
TSLIG3A, KLF10, CCND3, MIOS, MNDA, MAP3K12, CYB5A, MMP7, BTBD19, VSIG10L, ZNF721, PROSER1, KLHL42, CCL3L1, ADAMTS1, UPP1, IRX3, HIVEP2, TRIB2, PHLDB1, ITGA5, FBXW10B, IDS, GTF2E1, ADGRG3,
CCDC3, PFKFB4, SLC16A9, PTPN4, RSPH3, SCN4A, GPR34, SEPSECS, TTLL11, CD86, LGALS3, SCGB2B2, OLR1, IKBKE, ZNF669, HPSE, MTHFD1L, CILP2, ANKFN1, ULBP1, NCAM1, EIF2AK2, PSAT1, DDAH1, SPTBN2,
LRIF1, KIFC3, IL1RAP, ITGA9, ADGRB1, CLEC1B, HNMT, ZNF286A, TREM2, PDP2, CCL24, INAFM2, RYR2, C8B, KLHL6, TSPAN13, MYCBP2, FMNL3, SYT12, TMEM45A, HCFC2, HERC6, ZNF680, TGIF1, ATP6V1C2,
SERPINI1, AK4, ATN1, ATXN2, MCEMP1, DNAJB5, ING1, INTS6, DCUN1D3, SLC4A2, GAD1, BTG3, MXRA7, ARHGEF15, CCDC117, DUSP16, KLF3, FCHO1, SEMA3A, CLEC7A, SLC1A5, KCTD6, ZMAT1, CREB5, MITF,
TRIM27, TMEM63B, ZNF566, SMKR1, IFI6, RHOB, SSC5D, MEX3B, NAV3, IL1R2, SASH3, AQP3, EMP1, IFI27, GDF11, TRIP10, LGR4, LRFN3, CALHM2, ADRB2, ZBTB32, EFNB1, KCTD12, THAP2, DGKD,
CEBPB, TREML2, PIGU, MOGS, TUSC1, IFIT5, XXYLT1, MYOZ1, MYC, KCNE1, CARS1, LPO, KITLG, RGCC, NIPAL3, SPINT2, ZNF764, ZSWIM5, LYZ, PPP1R18, DPYSL3, ACOT11, KLHL33, BEGAIN, ETS1,
TTLL2, MECP2, SFTPA2, ANKLE1, PIM2, NAPEPLD, SLC2A3, TMEM170A, OAS3, LMTK3, ARSG, PPID, SRPX, FAM43A, FOXJ2, VWA5B2, ABCG2, MARK3, RGS18, MTSS2, ZNF37A, ZNF790, DHCR7, MSMO1, ADGRL3,
ARHGAP9, HOOK1, FDFT1, OTOF, GPNMB, MAML2, MS4A7, SELENON, PLGLB2, SLC39A13, ORAI3, CAMTA2, PSPH, TEAD3, CYP2E1, ZNF234, VSIG2, NFKBID, ZBTB16, TSPAN14, LRRK2, CMTM1, OCSTAMP, VASH1, PPY,
ZNF804A, PLXDC2, CREB3L3, ARHGEF11, FLVCR2, GCH1, CMKLR1, AARS1, ALDH1L2, RAB5B, ZNF594, PTPN3, CDH24, SESN1, ITGAM, RNF41, KIF21B, STON1, COL15A1, PARP9, EED, WIPI1, SGPP1, FAM219A, ANO9,
ZNF205, CAMK1D, C1D, MRC2, SLC8A1, PGAP1, MAFG, S1PR5, YARS1, BHLHE40, BCORL1, IFIT2, EPDR1, S1PR3, DUSP7, BLZF1, EGR1, MRTFB, POU4F1, SEPTIN11, APOL4, SPARC, SLPI, IRGM, GGCX,
NRBP1, P2RX7, SLC38A1, HSPA8, ITGAX, SLCO4C1, THAP10, MAPK14, SIRPB1, OBSL1, ULK1, SIGLEC12, NDRG2, ANKRD18A, SESN2, GLB1L2, GBGT1, LIPG, MTA3, DUSP3, RAB6B, TIGD2, FMO4, PJA1, POGLUT2,
SOS1, OASL, MLKL, PTPN13, RGS16, HAL, POPDC3, CAMKV, TGM3, ENPP2, MMP14, CR1, WBP2, STON1-GTF2A1L, LLGL1, KLHL25, CIROP, AIG1, POLH, AP3M2, TMT1B, SLC3A2, MAPK7, MARVELD1, DUSP6,
SLC11A1, PNKD, CCDC74A, CDYL2, TLDC2, DAAM1, DOK4, CD9, SIGLEC11, TMEM68, RNF19B, PON2, ZNF74, ST3GAL6, NEK6, PRICKLE4, ZNF570, CROT, FZD6, GPR141, TRNP1, FAM167A, CDH8, FANCF, CPNE5,
PER1, PTX3, ARAP3, APOL6, RAB15, FAM222A, SOCS1, RAD54L, DBT, SLC26A11, ANO5, ABHD4, NR1H2, CCND2, RMDN3, IQSEC2, LRP12, RPE, HNF4G, XBP1, C2orf72, IRF9, SEZ6L2, PLAUR, MS4A3,
PPP1R14C, BLOC1S3, FOXO3B, PTCH1, SLC25A35, KCNH8, DENND4C, PLXND1, TFE3, ABCA5, PCSK6, IPPK, SLAMF8, ANKRD52, NRXN3, PPP2CB, FGR, SLC1A3, JDP2, CXorf58, SAMHD1, ZFYVE1, ADAMTSL4, ZNF845, GTPBP3,
VPS35L, PLK3, NHSL1, MYB, CD83, SERPINB10, TRIB3, HCN3, PRICKLE3, TMTC2, ENDOD1, SESN3, FOSL1, NKD1, DYNLT4, RAVER2, MYO1E, CIPC, EPB41L5, TMEM214, TSC22D3, PLSCR1, MUSK, EGFL7, NES,
CHAC1, HSPA4L, SLC29A2, GPR63, PRR5L, CD300LF, HERC5, ZNF772, SIGLEC1, IGFBP2, PPP1R26, IFNL1, BMPR2, GBE1, AGPAT4, SDC4, ZNF350, MTUS1, PYURF, SDCBP, TSPAN33, PELI3, ARRB2, ATP6V0E2, SLC9A1,
PDGFA, OAF, PARP14, PIGY, ORM1, SYNGR3, ZIC2, PEA15, IRS1, S100P, B4GALT3, MX1, ADRB3, OSTM1, HSPA1B, DOC2A, CTTNBP2NL, PLAU, CYBB, INSIG1, PRSS12, PITX2, GPT2, DDIT4, PEAR1,
CMPK2, SLC20A1, SCD, SLC39A1, GARS1, ALS2, XIRP1, SUCNR1, TRIO, HSDL1, MC1R, RIC8B, USP25, ENO2, MAFB, ACVRL1, IDH1, SIGLEC9, CEMIP2, TWSG1, TMC8, GRB10, RGS1, SOCS3, TBC1D20,
DPYD, ZNF614, KCNA3, CYFIP2, METTL4, FADS2, PRRT4, DEDD2, PPARG, NOD2, OGFRL1, IL17RE, TRIM16, DAGLA, LZTS1, ADAMTS2, TMEM229B, SMIM13, USP53, BSN, MYPOP, SCG3, SMPDL3A, FUCA2, GAS2L1,
CD101, TTC9C, CLDND1, OPN3, CTNS, FNIP2, DZIP1L, ZNF343, C3, TREM1, TRIQK, ROS1, IGF1R, WARS1, CEP152, TNFRSF10D, LURAP1L, GCNT2, NLGN2, PTGR2, AFDN, ADAMTS5, CPVL, DRAM1, SPRY1,
TRIP11, ZNF569, ZNF324B, SRC, PVR, SOCS4, ADRB1, ZFP14, WDCP, GSDME, SIGLEC10, CDR2L, C8orf88, DHX58, ZNF586, RSRP1, ELMO2, SNX27, TCEAL1, UACA, TPSD1, CLEC12A, MIDN, STBD1, GPR180,
LDLRAD4, FBXL18, SDC3, CEACAM6, P4HTM, PANK1, DLG5, TAF1A, GET1-SH3BGR, PHACTR2, CYP2S1, PLEKHO2, KIFBP, CLCN6, MT1M, CFH, CSNK1G3, LARGE1, STPG1, NUPR1, KSR1, RETN, GPR176, ABHD12B, STX2,
ACSS3, ANKAR, GJA1, HAPLN4, LPIN1, ARID3B, PHGDH, CDC42BPB, LMBR1L, PNOC, ZNF134, PCNX2, CHMP5, EIF5A2, AOX1, MFSD2A, JPH1, PCGF2, CXCL11, VCAN, INHBA, A2M, OLFML2A, ITPKC, PLPP6,
ZNF91, ASS1, TOX, KLHL22, CPXM1, ZNF302, SLC6A9, EPSTI1, IFT70B, EHD4, DYNLT5, TPM4, MGAT4A, CLASP1, SV2A, APBB2, DENND10, ATXN7L2, ZBED11, ZNF605, PPM1E, CCL4L2, ZNF717, ZNF697, TIGAR,
ARID3A, BPI, SBDS, STK40, ZNF367, VSIG10, TMEM71, NCF2, KDM6B, GOLGA6L10, STAC, VWA7, RBFOX2, SSBP2, TMBIM1, GADD45A, STAMBPL1, TCHH, APP, RUMY3, CLEC12B, NLRP12, RAP2B, ACVR1, ZBED8,
PDE4B, SPATS2L, RNASEH2A, RAP1GAP, BEX5, LAMA4, PKIB, TANC1, BMP2, WASF1, FSTL5, QNG1, PRKD2, SLC12A2, TMEM92, PTGDS, MEX3A, GATM, CHD9, NIBAN1, NT5E, EPHB6, SNAI1, SEMA4B, SLC25A25,
SLC47A2, ZNF616, HOXA1, ZNF185, TSHZ3, TRHDE, N4BP2L1, PYCR2, SERPINE1, ENOSF1, BRD3OS, SKIL, TREML4, RPS6KA1, GMPPB, CD93, ZNF704, ZNF300, FAM78A, WWC2, ZNF274, AZIN2, CELSR1, LONP1, C3AR1,
MARS1, SUDS3, STXBP1, ZEB1, FAM124A, COL5A2, POLR3D, LIN7A, SHBG, LOC124905743, SEMA7A, ZNF83, NDC80, ZNF438, SLAMF1, STK4, ZNF28, PM20D1, ACSM3, MFAP4, LOXHD1, SLC22A31, FAM135B, CHI3L1, TBC1D16,
LACTB2, PPARD, KCNS3, OAS1, TMEM263, LMBR1, STRADB, PHF21A, FGFR1, HSPA1L, SLC31A1, BACE1, GRIN2D, ECSCR, TNFSF9, ASNS, SAMD9L, DUSP5, KLHL2, ZNF613, ZNF584, MX2, SWAP70, KRT17, HEMK2,
ST3GAL1, SCARB1, BNIP3, UXS1, NR4A1, FER, NKIRAS2, PYGL, SIGLEC6, GGT5, PLAAT2, IL10RA, DMXL2, KLHDC7B, RIMBP3, PI4K2A, ARHGEF10, GPR25, NABP1, SPRY2, TBC1D32, ARAP2, TNFSF14, BBS12, HSPA1A,
XAF1, GUCY2F, CBX6, PLTP, ZIM3, IRAK2, ANKRD22, ARHGAP32, TOB2, INAVA, CTSB, WRNIP1, ARL13B, TBXA2R, EVI5L, PLEKHA8, DYRK3, RUSC2, SLC2A6, STC2, GID4, TMEM184B, SIAH2, SLC39A8, DNAJB1,
TEAD1, OPTN, NUP62CL, MCU, CAPRIN2, PROCR, VEGFA, CD6, SMAD7, PRDM13, MS4A14, IFI44, FCER2, ZNF8, PRLR, SIPA1L2, ADCY6, ADARB1, ENTREP3, EXD2, ZNF550, TRIM13, RFTN1, IFIH1, AXL,
NTSR1, ZC4H2, PARP6, TNF, CDPF1, SLC7A5, LPAR1, PRKCA, LONRF1, COXFA4L2
